Set: CPC006 A375 24H-arp 101-10.0
Species: Homo sapiens
Database: Enrichr library LINCS L1000 Chem Pert
Set type: genes differentially expressed after treatment with a drug or compound
Resource: https://clue.io/

Up-regulated or higher (151):
AASS, ABAT, ABHD4, ABR, ACP1, ACP2, ADAMTS7, ADCY2, ADCYAP1, ADH1B, ADH5, AHR, AKR1B1, AKR1C2, ALDOB, AMZ2, ANP32A, AP2S1, AP3D1, APEH, APOBEC3G, APOE, APOL3, APOL5, ARHGAP12,
ARHGEF3, ASPN, ASRGL1, ATF2, ATP2C1, AURKB, BBLN, BCR, BTF3P11, BTNL2, BUB1, C11orf71, C2CD5, C5, CAPG, CAPRIN1, CASP1, CAV2, CBLL1, CCDC144A, CCL25, CCND1, CCR9, CDH3, CDHR1,
CEP76, CHRNA9, CNTN1, COL1A1, COL4A3, COL8A2, COQ8A, COQ8B, CPA4, CPD, CREB1, CTBP2, CXCL10, CXCL11, DAPK1, DCAF10, DCUN1D4, DDX31, DHX9, DNAJB1, DNMT3L, DSE, DTL, DTX3, DYNC2LI1,
EDEM3, EIF3M, ENDOU, ENSA, EPN2, EPOR, ERLIN1, EZH1, FAM3A, FBXO9, FERRY3, FOXG1, FOXRED2, FSCN1, GABBR2, GABRA3, GAPDH, GCFC2, GDI2, GLP2R, GPX3, GRID2, GRM4, GRSF1, GTSE1,
H4C1, HCRTR2, HDAC1, HDC, HLA-C, HLF, HSD17B11, IFNA2, INVS, JPT2, JUN, KNL1, LAP3, MAGOHB, MAIP1, MCOLN1, MNAT1, MPC2, MVB12B, NOTCH1, NR0B1, NR0B2, PAX4, PCLAF, PKP3,
PLCE1, PLS1, PMM2, POLD4, POLE2, PPARG, PRKAG2, PTK2B, RNF34, RPA2, RRAGA, SDHAF3, SMNDC1, SSBP2, SYNGR3, TCERG1, THAP11, TMEM39B, TRAPPC3, TRMO, UBE2C, UBQLN2, UNC93B1, VWA7, XPNPEP2,
YJU2

Down-regulated or lower (85):
- ACKR4 (atypical chemokine receptor 4)
- ACSBG1 (acyl-CoA synthetase bubblegum family member 1)
- ACTB (actin beta)
- ADGRB3 (adhesion G protein-coupled receptor B3)
- ADGRE3 (adhesion G protein-coupled receptor E3)
- AHCYL2 (adenosylhomocysteinase like 2)
- AKAP9 (A-kinase anchoring protein 9)
- AMD1 (adenosylmethionine decarboxylase 1)
- AMH (anti-Mullerian hormone)
- ANO10 (anoctamin 10)
- APLNR (apelin receptor)
- APOA1 (apolipoprotein A1)
- APPBP2 (amyloid beta precursor protein binding protein 2)
- ARL1 (ARF like GTPase 1)
- ATP6V1D (ATPase H+ transporting V1 subunit D)
- ATP8B4 (ATPase phospholipid transporting 8B4 (putative))
- BABAM2 (BRISC and BRCA1 A complex member 2)
- BCL6 (BCL6 transcription repressor)
- BCL7A (BAF chromatin remodeling complex subunit BCL7A)
- BCLAF1 (BCL2 associated transcription factor 1)
- CACNB1 (calcium voltage-gated channel auxiliary subunit beta 1)
- CCHCR1 (coiled-coil alpha-helical rod protein 1)
- CCNC (cyclin C)
- CCZ1 (CCZ1 vacuolar protein trafficking and biogenesis associated)
- CDC14A (cell division cycle 14A)
- CDC25A (cell division cycle 25A)
- CEP57 (centrosomal protein 57)
- CES3 (carboxylesterase 3)
- CHML (CHM like Rab escort protein)
- CHRNA4 (cholinergic receptor nicotinic alpha 4 subunit)
- CNOT4 (CCR4-NOT transcription complex subunit 4)
- COPB2 (coat protein complex I subunit beta 2)
- COPE (coat protein complex I subunit epsilon)
- COX5B (cytochrome c oxidase subunit 5B)
- COX6A1 (cytochrome c oxidase subunit 6A1)
- CPSF7 (cleavage and polyadenylation specific factor 7)
- CRISP3 (cysteine rich secretory protein 3)
- CRK (CRK proto-oncogene, adaptor protein)
- CSGALNACT2 (chondroitin sulfate N-acetylgalactosaminyltransferase 2)
- CYP1A1 (cytochrome P450 family 1 subfamily A member 1)
- DAG1 (dystroglycan 1)
- DFFB (DNA fragmentation factor subunit beta)
- DNPH1 (2'-deoxynucleoside 5'-phosphate N-hydrolase 1)
- DOT1L (DOT1 like histone lysine methyltransferase)
- DPY19L2P2 (DPY19L2 pseudogene 2)
- EBP (EBP cholestenol delta-isomerase)
- EGFL6 (EGF like domain multiple 6)
- EGFR (epidermal growth factor receptor)
- FAM53B (family with sequence similarity 53 member B)
- FGFR1 (fibroblast growth factor receptor 1)
- FGFR3 (fibroblast growth factor receptor 3)
- FLAD1 (flavin adenine dinucleotide synthetase 1)
- FLJ11292
- GABBR1 (gamma-aminobutyric acid type B receptor subunit 1)
- GABRG2 (gamma-aminobutyric acid type A receptor subunit gamma2)
- GML (glycosylphosphatidylinositol anchored molecule like)
- GPX7 (glutathione peroxidase 7)
- GUCY1A2 (guanylate cyclase 1 soluble subunit alpha 2)
- GZMH (granzyme H)
- H2AC4 (H2A clustered histone 4)
- H2AC6 (H2A clustered histone 6)
- HNRNPL (heterogeneous nuclear ribonucleoprotein L)
- IGF1R (insulin like growth factor 1 receptor)
- IKBKE (inhibitor of nuclear factor kappa B kinase subunit epsilon)
- ITCH (itchy E3 ubiquitin protein ligase)
- KIFBP (kinesin family binding protein)
- KNOP1 (lysine rich nucleolar protein 1)
- LINC00574 (long independently transcribed non-coding RNA 574)
- MBTPS1 (membrane bound transcription factor peptidase, site 1)
- NALF2 (NALCN channel auxiliary factor 2)
- NTRK2 (neurotrophic receptor tyrosine kinase 2)
- PCM1 (pericentriolar material 1)
- PIGB (phosphatidylinositol glycan anchor biosynthesis class B)
- PPP1R13B (protein phosphatase 1 regulatory subunit 13B)
- PRUNE1 (prune exopolyphosphatase 1)
- PTK2 (protein tyrosine kinase 2)
- RPL39L (ribosomal protein L39 like)
- SACK1E (scaffolding CK1 anchoring protein E)
- SATB1 (SATB homeobox 1)
- STAT5B (signal transducer and activator of transcription 5B)
- TEDC2 (tubulin epsilon and delta complex 2)
- TGFBR2 (transforming growth factor beta receptor 2)
- TIMM17B (translocase of inner mitochondrial membrane 17B)
- TMCO1 (transmembrane and coiled-coil domains 1)
- ZKSCAN4 (zinc finger with KRAB and SCAN domains 4)
